AA-74-ON06_0.1uM
Homo sapiens, Harmonizome dataset NIBR DRUG-seq U2OS MoA Box Gene Expression Profiles

Dose=0.1uM, (2S,4S,5S,7S)-5-amino-4-hydroxy-N-[(1S,2S)-2-hydroxycyclopentyl]-7-[[4-methoxy-3-(3-methoxypropoxy)phenyl]methyl]-8-methyl-2-propan-2-ylnonanamide (Novartis, 57835538)

Link: https://pubchem.ncbi.nlm.nih.gov/compound/57835538
Set type: drug perturbation
Association: gene-drug perturbation associations by differential expression of gene following drug perturbation
Measurement: gene expression by RNA-seq

Increased expression (5):
- RPLP1 (ribosomal protein lateral stalk subunit P1)
- SRMS (src-related kinase lacking C-terminal regulatory tyrosine and N-terminal myristylation sites)
- SPCS1 (signal peptidase complex subunit 1)
- BLVRB (biliverdin reductase B)
- CCT7 (chaperonin containing TCP1 subunit 7)

Decreased expression (1):
BCLAF1
